# Genome Structure Organization Cd8 GSE85513 1

Organism: Mus musculus
Source: Enrichr library RNAseq Automatic GEO Signatures Mouse
Set type: genes differentially expressed between conditions of a GEO RNA-seq study

Up-regulated or higher (250):
1700025G04Rik, A330017A19Rik, Acsbg1, Adam17, Ahcyl, Ahnak, AI854703, AIM1, Ank, Apol9a, Apol9b, Aqp9, Arhgap23, Arhgap25, Arhgap39, Arid3a, Art2a, Atp2b1, AW011738, B4galnt4, B4galt1, Baiap3, Bcl2, Bhlhe40, Bicral,
Btg2, C1qb, C1qc, C3, Ca2, Cacnb1, Carhsp1, Ccl3, Ccl4, Ccl5, Cd101, Cd7, Cdc25b, Cdh1, Cdkn1a, Cdt1, Cercam, Chil5, Chn2, Chsy1, Cish, Clcf1, Cnr2, Cobll1, Coro2a,
Crybg3, Csf1, Csrnp1, Ctla4, Cx3cr1, Cxcr6, Dapk1, Dapk2, Dennd5a, Depdc1b, Dgkh, Dhx40, Dipk2a, Ehd1, Endod1, Entpd1, Fasl, Fbxl21, Fcho2, Fcna, Fgf13, Fgfr1, Fgl2, Foxp3, Frmd4b,
Furin, Gadd45b, Galnt4, Garin3, Gata3, Gcnt2, Gcnt4, Glul, Gm11346, Gm15583, GM20425, GM21738, Gm4202, Gm43540, Gm7008, Gm8325, Gna15, Gpd1l, Gpr146, Gpr68, Grk3, Gzma, Gzmb, Gzmc, Haspin,
Hba-a2, Heatr9, Hic1, Hip1r, Hmox1, Hpgds, Idi1-ps1, Ier3, Igf1r, Igha, Ighg3, Igsf8, Il12rb2, Il18r1, Inpp5k, Iqgap2, Irak2, Itgae, Itpripl2, Itsn1, Klrb1c, Klri2, Lamc1, Lca5, Lclat1,
Lfng, Macir, Maf, Map3k8, Map4k5, Matk, Metrnl, Mprip, Mtss1, Muc17, Muc3a, Mxi1, Mylip, Myo18a, Myo1f, Nccrp1, Ncln, Nedd4, Nfkbia, Nhsl2, Niban1, Nol4l, Nr4a1, Nrp1, Nrp2,
Osbpl5, Osgin1, P2ry1, Pank1, Pcyt1a, Pdcd1lg2, Pde2a, Pdgfb, Pea15a, Peak1, Pear1, Phf13, Phldb3, Pik3ap1, Pim1, Pim3, Pip5k1b, Pisd-ps1, Plek, Plekha6, Plekhg3, Plxdc1, Pmaip1, Poc1b, Podnl1,
Polr2a, Ppp1r12a, Ppp1r3f, Ppp2r3a, Prag1, Prdm1, Prf1, Prickle3, Prkce, Prrt2, Ptch1, Ptgir, Ptpra, Pygl, Rabep2, Rap1gap2, Rap2b, Rara, Rasgef1b, Resf1, Ret, Rexo5, Rhbdl3, Riox2, Rnasel,
Rragd, Runx2, S1pr4, Sbk1, Scart1, Scart2, Serp2, Serpinb6b, Serpinb9, Serpini1, Sertad2, Slamf7, Slc2a3, Slc4a7, Slc9a7, Slco3a1, Slfn5, Slfn8, Smad3, Snx9, Soat2, Srgap3, St8sia6, Sytl2, Taf5,
Tamalin, Tbkbp1, Tbx21, Tbx6, Tjp3, Tlr1, Tmem198, Tnk2, Tpm4, Tsc22d1, Ttc39b, Ubl3, Vat1, Vcam1, Vegfa, Vmn1r-ps97, Wdr95, Wdtc1, Xylt1, Yes1, Zfp318, Zfyve28, Zmiz1, Zrsr2-ps1, Zyx

Down-regulated or lower (250):
Abcb1b Abhd8 Acaa2 Acp3 Actn1 Adamts14 Adgrg5 Adk Aim2 Akap1 Ampd1 Ankrd13b Ankrd23 Anxa5 App Arrdc4 Art4 Bambi-ps1 Bcl2a1b Bmyc Bri3bp Ca11 Ca12 Calhm6 Casz1
Ccdc102a Ccr7 Cd160 Cd226 Cdca7l Cenpv Chst15 Cited2 Clec3b Cox10 Cpm Crtam Cst7 Scp2 Ctnnbl1 Cxcr5 Cyp2s1 Cyp4v3 Dapl1 Dctd Dennd2d Dennd4c Dlg4 Dap3 Dnajc27
Dus2 Eef1b2 Eid2 Eomes Ephx1 F2r Fam117a Fam162a Fam234a Fam241a Fmnl3 Fntb Gar1 Gclm Gcsh Ggact Gm10076 Gm10154 Gm10175 Gm10275 Gm10288 Gm11263 Gm11539 Gm13456 Gm15335
Gm15501 Gm18537 Gm19680 Gm3055 Gm4366 Gm7332 Gm7536 Gm8730 Gm9385 Gm9794 Gm9843 Gng2 Got1 Gpc1 Gpr18 Gramd2b Gria3 H2-DMa Hbs1l Hmgn1 Id2 Ifi30 Ift80 Igfbp4 Igflr1
Il6ra Il6st Itm2a Izumo1r Kcnip2 Kif1b Mpp1 Lad1 Lars2 Lrp12 Lsm7 Ly6c2 Map3k5 Mboat1 Mccc2 Mdn1 Mettl1 Mettl27 Mettl9 Mmd Mrpl23-ps1 Msl3l2 mt-Nd2 Mtap Mthfd1
Mthfd2 Myb Myo5a Mzt1 Nanp Nap1l1 Nme4 Nol3 Npc2 Npm1 Nsa2 Nsg2 Odc1 Pam Pdk1 Pecr Pgk1 Phpt1 Pik3r2 Pkp4 Plekho1 Plscr3 Pou2af1 Pou6f1 Ppic
Ppp1r14b Prelid2 Prmt3 Prrg1 Racgap1 Rack1 Rangrf Rcan3 Rcl1 Rexo2 Rflnb Rgs10 Rgs11 Rgs12 Rnf138 Rnf157 Rnf32 Rpl10a-ps1 Rpl12 Rpl15-ps6 Rpl18 Rpl28 Rpl28-ps1 Rpl29 Rpl30-ps10
Rpl30-ps9 Rpl31 Rpl31-ps1 Rpl31-ps8 Rpl32 Rpl34 Rpl35rt Rpl36a-ps2 Rpl39-ps1 Rplp0 Rps16-ps2 Rps17 Rps19 Rps2-ps6 Rps20 Rps23 Rps23-ps2 Rps25 Rps26 Rps4x Rps6 Rps6-ps4 Rps7 Rps7-ps3 Rpsa
Rpsa-ps10 Rrp15 Rtl8a Sema4f Setbp1 Sfmbt2 Sft2d1rt Sfxn1 Sh2d1a Sidt1 Slamf6 Slc11a2 Slc16a1 Slc16a5 Slc25a12 Slc25a39 Slc28a2b Slc39a11 Slc7a4 Snhg16 Spata6 Srfbp1 Srm Ssx2ip Sugt1
Tbc1d16 Tbc1d30 Tfb1m Tfdp1 Themis Tle4 Tma16 Tmem18 Tmem9b Tnfsf8 Trim13 Trim32 Trim36 Trpm1 Ttc7b Uba52rt Uck2 Unc119b Utp14b Vipr1 Washc3 Wdr46 Wsb2-ps Ybx3 Zc3h12d

Study: GSE85513
